Gene list: Retinoic Acid Testis (Mouse Spermatocytes) 100 nM GSE77051
Species: Mus musculus
Database: Enrichr library RNA-Seq Disease Gene and Drug Signatures from GEO
Study: GSE77051
Set type: genes differentially expressed between conditions of a GEO RNA-seq study
Resource: http://www.ncbi.nlm.nih.gov/geo/

Up-regulated or higher (496):
4833439L19Rik, Abcc5, Abce1, Acsl3, Actr3, Adam10, Adam17, Aff4, Agfg1, Agl, Ago3, Agpat3, Agps, Ahi1, Akap11, Alg10, Alkbh5, Amd1, Angel2, Ankfy1, Ankhd1, Ankrd28, Ap1g1, Apc, Aplp2,
Arcn1, Arf1, Arf4, Arfgef2, Arl6ip1, Armcx4, Ate1, Atf2, Atp11b, Atp13a3, Atp5pb, Atp6v0c, Atp6v1a, Atxn2, Baz1b, BC005537, Bclaf1, Bend2, Birc6, Bltp1, Bod1l, Brd4, Bsg, Btbd10, Bzw1,
Calm1, Calm2, Calu, Cand1, Cand2, Canx, Caprin2, Casc3, Cbx5, Ccar1, Ccdc88a, Ccni, Ccp110, Cd2ap, Cd81, Cdc42, Cdc50a, Cdc5l, Cdk12, Cdk13, Cdk2, Celf1, Cep170, Cep350, Chd1,
Chfr, Chtop, Chuk, Cirbp, Ckap5, Clock, Cnnm4, Cnot1, Copa, Copb1, Copb2, Copg2, Cpne1, Csde1, Cstf3, Ctnnb1, Ctsb, Ctsl, Cul5, Cyc1, Cyp26a1, Cyrib, Dars1, Dazl, Dcaf5,
Dcaf8l, Dcbld2, Ddb1, Ddhd2, Ddx1, Ddx17, Ddx4, Ddx5, Denr, Dgat2, Dhx9, Dido1, Dip2b, Dlat, Dmxl1, Dmxl2, Dna2, Dnajc10, Dnajc13, Dnmt1, Dop1a, Dynll2, Dzip3, Edrf1, Efr3a,
Eif4a2, Eif4g2, Eif5a2, Enpp4, Ergic2, Ero1a, Esyt2, Etfa, Fam117a, Fam53c, Fbxl5, Fgfr1op2, Fmr1, Fnip2, Fus, G3bp1, Ganab, Garre1, Gas2l1, Gbf1, Gdi2, Gfpt1, Gigyf2, Glg1, Gm29216,
Gm42927, Gm4779, Gm8113, Gnai3, Golga4, Golm2, Gpbp1, Gpbp1l1, Gprasp1, H3f3b, Hcfc1, Hdac1, Hdac2, Hdac6, Hells, Herc1, Herc2, Hif1an, Hmgb2, Hnrnpa2b1, Hnrnpc, Hnrnph1, Hnrnpk, Hnrnpu, Hnrnpul1,
Hook1, Hsp90aa1, Hspa4, Htatsf1, Huwe1, Icmt, Ift80, Igf2r, Ints3, Ints7, Ipmk, Iqgap1, Ireb2, Itgb1, Iws1, Kdm5a, Khsrp, Kidins220, Kit, Klhl20, Kpna3, Lama5, Lamp1, Laptm4a, Larp4b,
Lbr, Lin7c, Llgl2, Lman1, Lrba, Lrp6, Lsm14a, Luc7l2, Luc7l3, Macf1, Mad1l1, Map3k7, Map4k4, Map7d2, Mapk14, Mapk6, Mapk8, Marf1, Mat2a, Matr3, Mbtps1, Mdc1, Med1, Med13, Mib1,
Mier1, Mki67, Mllt6, Mob1a, Mob1b, Morf4l1, Mrfap1, Mrtfb, mt-Atp6, mt-Co1, mt-Co2, mt-Co3, mt-Cytb, mt-Nd5, Psap, Mtmr6, Mtor, Mycbp2, Myef2, Myh10, Myo9a, N4bp2, Naa15, Nabp1, Nbeal1,
Ncapg, Ncapg2, Ncbp3, Ncoa4, Nedd4, Nek1, Nf1, Nid1, Nid2, Nktr, Nmt2, Npc1, Npm1, Nr6a1, Nsd2, Nup205, Nup98, Nxf1, Ogdh, Osbpl8, Otud4, Otud7b, P4ha1, Pafah1b1, Pafah1b2,
Papola, Parg, Pbrm1, Pbx2, Pcbp2, Pdhb, Pdpk1, Pds5b, Peg3, Pias2, Picalm, Pigk, Pkn2, Plcb3, Plekha8, Plod1, Plod2, Pogz, Poldip3, Polr2a, Polr2b, Ppfia1, Ppp1cc, Ppp1r10, Ppp1r15b,
Ppp1r2, Ppp4r2, Ppp4r3b, Ppp6c, Ppp6r3, Prdx5, Prkd3, Prrc2c, Ptp4a3, Pum2, Pwwp3b, Qrich1, Rab11fip4, Rab14, Rab1a, Rab3gap2, Rad21, Ralgapb, Ranbp2, Raver1, Rbbp4, Rbbp6, Rbm26, Rbm33, Rbm39,
Rbm44, Rbm46, Rbmy, Rbmyf7, Rbmyf8, Rbpj, Rc3h2, Rcn2, Rec8, Retreg2, Rictor, Rmnd5a, Rnf17, Rnf2, Rnf216, Rnf38, Rock1, Rps28, Rps6ka3, S100pbp, Sacs, Sap18b, Sbf1, Sbno1, Scap,
Scml2, Sdha, Sec23ip, Sec62, Sel1l, Senp2, Serinc3, Setdb1, Setx, Sez6, Sf3b1, Sfpq, Shisa5, Skp1, Slbp, Slc12a2, Slc12a6, Slc12a7, Slc25a3, Slc30a9, Slmap, Smarca5, Smc1b, Smc2, Smc4,
Smc5, Smc6, Snrnp200, Sohlh2, Sort1, Spag9, Srcap, Add1, Srrm2, Srrt, Srsf3, Srsf5, Srsf6, Ssh2, Ssr1, Stag1, Stag3, Stard7, Stim1, Strip1, Stt3a, Stxbp1, Suco, Supt16, Supt5,
Sycp1, Sycp3, Tab2, Tab3, Taf2, Taf7l, Taok1, Tardbp, Tasor2, Tbc1d1, Tcaf1, Tcf25, Tdp2, Tex13b, Tex15, Tfrc, Tgfbr1, Tgoln1, Thoc2, Tipin, Tktl1, Tle5, Tm7sf3, Tmem18, Tmem59l,
Tmem64, Tmx4, Top1, Top2b, Tpr, Tpt1, Trappc11, Trappc8, Trim24, Trim35, Trim41, Tro, Trpc4ap, Tspan9, Tspyl1, Ttbk2, Ttc21b, Tubgcp5, Tut4, Txndc5, U2surp, Uba1y, Uba2, Uba6, Ubb,
Ubc, Ube2d2a, Ube2d3, Ube2s, Ube3a, Ube3c, Ubr3, Ubxn7, Uhrf1, Uhrf2, Uri1, Usp24, Usp26, Usp32, Usp34, Usp47, Usp48, Vps13a, Vps13b, Vps13c, Wbp11, Wdr11, Wdr26, Wdr6, Wdr7,
Wdr91, Wnk1, Wsb1, Xpr1, Xrn1, Yme1l1, Ywhae, Zbed4, Zbtb18, Zc3h14, Zfand6, Zfp106, Zfp217, Zfp318, Zfp518a, Zfp638, Zfp644, Zfp998, Zfr, Zswim8, Zzz3

Down-regulated or lower (498):
2900026A02Rik, Aars1, Abca1, Abcf1, Abcf2, Abr, Acly, Actb, Actg1, Actn2, Adgrl1, Adgrl2, Adgrl3, Afdn, Aff3, AI314180, Ak4, Akr1b1, Aldoa, Amot, Anp32b, Anxa7, Apex1, Arf6, Arhgap21,
Arhgap26, Arhgdia, Arid1a, Arid2, Arpc4, Bnc1, Atp1a1, Atp5if1, Atp8b2, B4gat1, Bahcc1, Baz2a, Bcr, Bend4, Bhlhe41, Bicc1, Bmpr1a, Bnc2, Brd1, Brd2, Brsk2, Brwd3, Cad, Cavin1, Ccdc141,
Ccnd1, Ccnd2, Cct2, Cct3, Cct4, Cct5, Cct7, Cct8, Cd164, Cd9, Cdca7, Cdh3, Cdk2ap1, Cdk4, Cdv3, Cenpf, Clic4, Clstn1, Cnbp, Col13a1, Col5a1, Coro1c, Cox4i1, Csnk1e, Cst3,
Ctdsp1, Ctps1, Cyp51, D630045J12Rik, Dag1, Ddr1, Ddx21, Dlx3, Dmrt1, Dnaja1, Dnaja2, Dnmt3a, Dock5, Drosha, Dstn, Dtx2, Dusp4, Dusp5, Dusp6, Dusp7, Eef1a1, Eef1b2, Eef1d, Eef1g, Eef2,
Egr1, Egr2, Egr4, Eif3b, Eif3l, Eif4a1, Eif4b, Eif4g1, Eif5a, Enah, Enc1, Ep400, Eprs1, Espl1, Esrp1, Etv5, Ewsr1, Fam169a, Fam234b, Fasn, Fat1, Fbl, Fbxo32, Fbxo41, Fbxo9,
Fdps, Fgd5, Fkbp4, Flna, Flnb, Fnbp1l, Foxc2, Foxf1, Foxo3, Foxo6, Frmd6, Fscn1, Fth1, Ftl1, Ftsj3, Fubp1, Fyn, Fzd2, G3bp2, Gapdh, Garem2, Gatad2a, Gclc, Gfra1, Glis3,
Gm13394, Gm15459, Gm15500, GM15662, GM20390, Gm28661, Gm7336, Gna12, Gnas, Gpi1, Gprc5c, Grk2, Gse1, Gsta4, Hadha, Hat1, Hbp1, Hdac7, Hdgf, Heatr1, Hectd1, Helz, Hip1, Hmga1, Hmga1b,
Hmgcs1, Hmox1, Hnrnpa1, Hnrnpab, Hnrnpf, Hnrnpl, Hsp90ab1, Hsp90b1, Hspa8, Hspa9, Hspd1, Hspe1, Hsph1, Iars1, Idi1, Igf1r, Igf2, Igf2bp1, Igfbp2, Il17rd, Impdh2, Inppl1, Irf2bp2, Isyna1, Itgb5,
Itpkb, Ivns1abp, Jarid2, Jmjd1c, Jpt2, Kat2a, Kcmf1, Kdm1b, Kdm2b, Kif3c, Klhdc3, Kmt2c, Kmt2d, Kpnb1, Lamb1, Large2, Larp1, Lars2, Lasp1, Ldlr, Lhx1, Lin28a, Lrp1, Maco1, Macroh2a2,
Mael, Man2a1, Map2k4, Map3k5, Mapk11, Mcam, Mcm10, Mcm5, Mcm7, Mdn1, Med13l, Med14, Mest, Mfge8, Midn, Mif, Mn1, Mov10, Msh2, Msh6, Msi2, mt-Nd1, Mta2, Mtch1, Mtr,
Mtus1, Mybbp1a, Mycn, Mypop, Nab2, Nav1, Ncor2, Nefm, Nherf1, Ninl, Nkain1, Nlrp4c, Nme1, Nme2, Noc2l, Nolc1, Nomo1, Nono, Nop2, Nop56, Notch1, Nr5a2, Nrdc, Nucleolin, Nudc,
Nxf2, Ocln, P4hb, Pabpc1, Pabpn1, Pakap, Pald1, Parp1, Parp8, Pcbp4, Pcdh1, Pdcd11, Pdgfa, Pdgfb, Pebp1, Pfn1, Pgam1, Pgd, Phf13, Phgdh, Phldb1, Pik3c2b, Pik3cd, Pip4k2b, Pitpnc1,
Pkm, Plec, Plekhh3, Plxnb2, Plxnd1, Pmaip1, Podxl, Polr1b, Pou5f1, Ppan, Pphln1, Ppia, Ppp1ca, Ppp1cb, Ppp2r2c, Ppp2r5d, Ppp4r1, Pprc1, Prkar1a, Prmt1, Prpsap1, Prr5, Prrc2a, Prrc2b, Psmc5,
Psmd7, Ptbp3, Ptgfrn, Ptpn13, Ptpn14, Ptpn3, Ptprf, Pygb, Pygl, Rack1, Ran, Ranbp1, Rasa3, Rcc1, Rcc2, Rest, Ret, Rnf114, Rnf4, Rnf44, Rpl13, Rpl13a, Rpl14, Rpl18, Rpl19,
Rpl21, Rpl24, Rpl27-ps3, Rpl32, Rpl35, Rpl35a, Rpl38, Rpl4, Rpl41, Rpl6, Rpl7, Rpl8, Rpl9, Rplp0, Rplp1, Rps11, Rps15, Rps16, Rps16-ps2, Rps18, Rps2, Rps24, Rps25, Rps26, Rps27a,
Rps3, Rps4l, Rps5, Rps6, Rps8, Rps9, Rpsa, Rpsa-ps10, Rragd, Rspo2, Rxra, Sae1, Sall1, Sall3, Samhd1, Sbk1, Scd2, Scmh1, Scrib, Sdc4, Serbp1, Serinc5, Serpinh1, Set, Setd1a,
Setd3, Sf3b3, Sfmbt2, Sfrp2, Sgk3, Sh3bp4, Shmt2, Sinhcaf, Ski, Slc38a2, Slc3a2, Slc5a3, Slc7a5, Smarca2, Smc3, Smoc2, Snx18, Sod1, Sox13, Sox4, Spg21, Sphk1, Spry4, Sptan1, Sptbn1,
Sptbn2, Sqle, Sqstm1, Srebf2, Srf, Ssbp3, Stk35, Stmn1, Syne2, Sys1, Tagln2, Tanc1, Tcf12, Tcl1, Tcp1, Tdrd1, Tdrd5, Tiparp, Tjp1, Tle3, Tmc6, Tmem132e, Tmsb10, Tnrc18, Tnrc6c,
Tns2, Tns3, Tpm3, Trf, Trim28, Trim71, Trip12, Trrap, Tsc22d3, Ttyh3, Tuba3a, Tubb4b, Tubb5, Tubg2, Txnrd1, Uba1, Ubap2, Ube2h, Ube2o, Ube2q2, Ube2v1, Ube4b, Ubqln1, Ubr4, Ubr5,
Ung, Usf1, Usp19, Usp3, Usp9x, Vars1, Vav2, Vcp, Wdr1, Wsb2, Xpot, Ybx1, Ywhag, Ywhaq, Zbtb16, Zc3h7b, Zfhx3, Zfp36l1, Zfp36l2, Zfp462, Zfp710, Zic1, Zmym3
